Set: LJP009 PC3 24H-dasatinib-10
Species: Homo sapiens
Database: Enrichr library LINCS L1000 Chem Pert
Set type: genes differentially expressed after treatment with a drug or compound
Resource: https://clue.io/

Up-regulated or higher (86):
ACTA2 AGR2 AKR1B10 ALDH1A1 ALDH2 AMPD3 AOC1 AQP1 ASNS ASS1 ATP9A BASP1 BCAS1 BEX3 C5 CD55 CDH17 CEACAM6 CHI3L1 CHN2 COL3A1 COL9A2 COLEC12 DAPK1 DCN
DDC DHCR7 DUSP4 DYNLT3 ERBB2 FOLH1 GCNT3 GOLGA8A GPX2 GRWD1 IFITM1 IGFBP2 KRT19 LCN2 LGALS3BP LPIN1 LYZ MAOA ME1 MOXD1 MUC5B MXRA7 MYRF NDRG1 NR4A2
NUPR1 PAN2 PDCD4 PDIA5 PERP PHGDH POU2AF1 PPFIBP2 PRDX2 PTCH1 PTGDS PVALB QPRT RGS1 RGS2 S100P SC5D SCD SCD5 SEL1L3 SERPINA1 SFTPB SLC2A10 SLC39A8 SLC7A5
SPINK1 SULT1A1 TCN1 TFF1 TIAM1 TPD52 TPD52L1 TSPAN8 TXNIP XIST XK

Down-regulated or lower (39):
ALDH1A2 ARL4A BAZ1A CD36 CRIP2 CXCL8 DDX3Y DHRS2 EIF1AY EIF5A EMP1 EZH2 FGF2 FKBP1A FOSB FOSL1 FOXG1 IGFBP3 KDM5D KLF6 KRT23 LOC100505650 LPL MYBL1 NES
NPY1R PBK PDE2A PLEKHF2 RBMS1 RPA3 SCGB2A2 SERPINA3 SMAD1 SMAD3 STMN1 TYRP1 UGCG ZMYM2
